# PDPK1

Organism: Homo sapiens
Source: CM4AI KOLF21J CRISPRi Gene Perturbation Atlas, Harmonizome

Up-regulated genes (219):
ABCA6 ABCA9 ACADL ADAM21 AGBL4 AKR7A3 ANKFN1 ANKRD34A ANKZF1 AQP6 ARHGEF33 ARPC4 ART1 ASCL5 AVPR1B BCKDHA BDKRB2 BFSP2 BMP3 BSND BTBD19 C11orf86 C1QL2 C2orf66 CABP7
CARNS1 CBLIF CCDC198 CCDC68 CCER2 CCL5 CDH5 CDK20 CFAP100 CFP CHADL CHIT1 CHPT1 CIITA CKLF CKM CLEC6A CNGB1 CNTNAP4 COL6A6 CPEB3 CRHBP CX3CL1 DCAF4L1 DMBX1
DNAAF9 DNAH12 DNAI7 DYNC2H1 EIF2AK3 ELMO3 EPO FAM180B FAM216B FBLN2 FITM1 FMO4 FXYD3 GALR2 GDF6 GJD2 GLRA3 GMFG GPD1 GPR153 GRAP2 HBQ1 HES3 HNF1B HPX
HSD11B1 IDO2 IGFL3 IL18R1 IL1R1 IL33 ILDR2 ISCU ITGAD ITGBL1 ITPKA IZUMO4 KBTBD6 KCNIP3 KCNK7 KCNU1 KHDC1L KLHL35 KLK12 KLRK1 LEAP2 LGI1 LRCOL1 LRRC32 LRRC36
LRRC59 LURAP1L MAB21L1 MARCHF8 MASTL MBD6 MEIG1 MKRN1 MMP12 MOS MOV10L1 MUC17 MYL10 MYOM3 MYORG NICOL1 NKIRAS1 NMD3 NNMT NPFF NR5A1 NRAS NSG2 NT5C1A NXPH3
OR13A1 OR2A5 OR7D2 OR8J3 OSBP OTOF OTOP1 OVCH1 PAGE4 PCCB PCDHGA1 PDCD1LG2 PDILT PENK PEX12 PFN4 PIGK PITX3 PLIN1 POPDC2 POU3F2 PRKCD PSMA8 PSORS1C1 PTGDR2
PTGDS PTGFR PTPN3 RBM39 RERGL RGPD1 RGS4 RIPPLY2 RNF227 RPS27A RSPH1 S100B SCN1B SCNN1G SELPLG SERPINB3 SHE SIDT1 SIX1 SIX3 SLC12A6 SLC17A6 SLC22A16 SLC22A25 SLC22A9
SLC26A7 SLC52A1 SLITRK1 SLITRK2 SLX1A SOX30 SP6 SPAAR SPATA45 SPEGNB SSTR1 SSTR3 ST8SIA4 STRIT1 SULT2B1 TAS2R19 TCAP TCEA3 TCN1 TDRD6 TENT5A TENT5D TEX12 TG TKTL1
TLR1 TMPPE TNS4 TRAPPC1 TSHR TTBK1 TTLL10 TXNDC11 UPK2 UTS2R VCAM1 VCX WNT16 ZBED6 ZCCHC12 ZMYND15 ZNF648 ZNF761 ZNG1A
